# Anti-Diabetic Orally Available Txnip GSE151588 1

Organism: Homo sapiens
Source: Enrichr library RNAseq Automatic GEO Signatures Human
Set type: genes differentially expressed between conditions of a GEO RNA-seq study

Up-regulated or higher (249):
KDELR2, LMO2, PRELID3A, TLN2, URB1, GOLGA3, SELENOK, BLOC1S5-TXNDC5, NOG, RP11-1035H13.3, GRM4, PHC2, VLDLR, FASTK, GRID1, SIX4, GJC1, RP4-730K3.3, RETREG3, CEMIP, GFRA1, BRINP2, C1orf50, NAGS, NEFM,
NBL1, CALCB, MICAL3, LRRC42, FJX1, TRPC6, RP11-544M22.13, PIGH, TPD52L2, PIGW, ARPC4-TTLL3, POLR3D, ZNF408, SLC14A1, SLC39A7, ADAP2, CDCP1, TMEM47, CMKLR1, H2AZ1, CD180, PPP1R15B, IFT20, GALNT10, CDK6,
PRKAG1, PGF, MAMLD1, TMOD1, TATDN2, MTNR1B, TBL2, MAP1LC3B2, CTD-3074O7.11, EPHB1, SLC35F1, TUBB2B, S1PR3, WDR25, EXPH5, GRPR, POLR2J2, SLC2A2, LIMS4, GCNT4, HEATR5A, BCR, MCHR1, VAV3, PPAN-P2RY11,
IGKC, EPAS1, SYNPR, ZNF695, NREP, LMO1, CD300LB, AGFG1, GPR6, FAT3, NPPC, ITGA9, SFRP2, PMM2, TMEM120B, CDR2, CXCL12, NPIPA7, SEC61A1, IRAG1, AJAP1, MEX3B, SLC31A1, COL4A1, TNFRSF21,
IGLV5-52, PIGA, THBS1, TRIB3, LRRC53, FADS1, SMIM11, BEND3, BBLN, ADCYAP1R1, COPG1, RASD1, CRTAC1, DHDDS, FABP5P7, RP11-87C12.2, CTAGE4, ACVR1, TPRG1L, ITPR3, NOL6, GEM, AC009060.1, STK25, RGMB,
AC010132.11, KIRREL3, VCAN, EEF1AKMT1, GS1-114I9.3, THBD, LRFN2, ISLR2, SS18L2, SLC2A6, OR2A20P, MVK, MCAM, MS4A4A, STRCP1, NAT9, RELT, ICOSLG, LAMA4, SLC39A13, FABP5, PPRC1, AEN, SLC24A4, SPATA18,
COPA, GRIK3, ARHGAP42, FBN2, ISLR, INTS5, YIF1A, AMTN, ATP6V0D2, LAPTM4B, BTF3L4P2, PRH1, GOLT1B, EVA1A, ADAMTS12, TMEM108, THY1, POSTN, EDC4, UTP4, MTND1P23, AKR1A1, PCK1, PNPO, LRRC75A,
SULF2, SYNJ2, RPL23AP24, CDH23, PYCR1, JTB, AC018638.1, SLC38A12, NELL2, STARD4, POLD2, COL12A1, LILRB5, CUL7, ACAT1, SLC44A5, DRG1, SLC27A4, DKK3, SNX11, TLE3, PTPRU, AARD, IL17RB, GLIS3,
CTD-2021K4.1, ANO1, ORMDL2, RP5-1052I5.2, GAN, LRRN1, DUXAP9, ARHGAP26, AGAP10P, TMED7-TICAM2, RP11-95M15.2, URB2, RPS3AP6, SEC13, SLC13A1, RASSF4, MSTO2P, RP11-432B6.3, CHPF2, COTL1, RP11-453N18.1, GREM1, ADIPOR2, TENM4, COL4A2,
URGCP-MRPS24, YTHDF1, RP11-108O10.8, GNA13, SLC35A2, AKR1B1, CYP26B1, NTM, NOMO2, ARFGAP1, NBPF25P, GCN1, DGKI, PAPPA, ACAN, PGM3, XTBD1, SIPA1L2, CAD, BCL2L1, MGP, TNFSF18, FAM114A1, SFMBT2

Down-regulated or lower (250):
AC004813.1, AC005943.2, AC009065.1, AC009950.1, AC027682.1, AC129492.1, AC234582.2, ACD, ADAMDEC1, AMY2B, ANGPTL3, ANKDD1B, ANKRD13C-DT, AP000349.1, AP000349.2, ARHGAP24, ARHGDIG, ATF5, ATG9B, ATN1, ATP2A1, ATP5MJ, ATP6V0C, ATXN3, AUH,
BCAP29, BHMT2, BICRA, BMAL1, BTN2A1, BUB1B-PAK6, C1QTNF4, C5, C5AR2, C6orf136, C8orf82, CALCOCO1, CBX8, CCDC122, CCDC191, CCDC85B, CCPG1, CD72, CDC37L1, CENPS-CORT, CEP162, CFDP1, CHD3, CHMP2A, CHST6,
CIDEB, CIRSR, CLDN3, CLDN5, CMAS, CNTNAP3P1, CTBP2P4, CTD-2542C24.2, CTD-3092A11.3, CTSO, CYP1A1, DNAAF19, DPY30, EBAG9, ECHDC2, EGR1, ELL, ENPP5, ETV2, F11, F2RL3, FAM167B, FAM169BP, FAM177B, FAM90A2P,
FCRL3, FIS1, FKBP2, G0S2, GADD45GIP1, GARIN1A, GBE1, GIMAP1, GIMAP4, GIMAP6, GIMAP8, GIPR, GJA5, GLUD1P2, GNB5, GNRHR2P1, GOLGA6L17P, GPATCH1, GPR162, GPR4, GPR75-ASB3, GRAMD1C, H1-0, H1-10, H2AC6,
H2BC21, H2BC4, H2BC5, H2BC6, H4C15, HHAT, HMGB1P3, HMGN3, HNRNPH3, HOXD8, HSD17B6, HSP90AB2P, HSPA12B, HSPB6, HTR2A, ICAM4, IFIT1, IGLON5, IQSEC2, ISCU, JSRP1, KANK3, KMO, LEKR1, LEO1,
LMO7, LOC102724594, LPO, LRRK1, LRRK2, LYRM9, MACROD1, MADCAM1, METAP2, MFAP1, MGST2, MIA2, MPP7, MRPS34, MT1G, MTATP6P1, MTND4LP30, MTRES1, MXD3, N4BP2L1, NBR1, NCF1B, NDUFA12, NEURL2, NFU1,
NLRP1, NOS3, NT5C3A, OBI1, OGG1, OMA1, OR4A14P, OSTF1, PBLD, PBX2, PCDHGC5, PCGF2, PCMTD1, PDCD4, PDCL3, PHF7, PINLYP, PKD2L2, PNMA8B, POLR3GL, PPCS, PPP1R2, PPT2-EGFL8, PROS1, PRR36,
PRR4, PRRT2, PTGR2, PTRH1, PTRHD1, RBM20, RBP2, REX1BD, RIN1, RNASEL, RNF128, RNF214, RNF43, RP11-108M9.5, RP11-15K19.2, RP11-33O4.2, RP11-385D13.1, RP11-45M22.4, RP11-49K24.6, RP11-512M8.5, RP11-515E23.1, RP11-566K11.2, RP11-5A19.5, RP11-613M10.9, RP11-949J7.8,
RP4-777O23.3, RP5-966M1.6, RP5-994D16.12, RPL6P27, RSPH14, SATB1, SBDS, SCGB2B2, SELENOP, SKA2, SLC25A35, SLC26A7, SLC28A2, SLC2A4RG, SLC39A4, SMC6, SMIM15, SMN2, SNRNP27, SNRPFP1, SOX12, SPDYE5, SSB, SUMO1, SYCE1L,
SYS1-DBNDD2, TCEAL4, TMEM220, TMEM88, TMIGD3, TMT1A, TNS2, TNXB, TOB1, TSHR, TVP23A, TXNIP, UBE2F-SCLY, WWOX, XPA, YPEL3, ZMAT2, ZNF326, ZNF414, ZNF579, ZNF580, ZNF628, ZNF709, ZNG1C, ZRSR2

Study: GSE151588
